# Bithionol-333 mg/kg in Corn Oil-Rat-Spleen-5d

Organism: Rattus norvegicus
Source: Enrichr library DrugMatrix
Set type: genes differentially expressed in rat or human cells and tissues after a compound
Resource: https://ntp.niehs.nih.gov/drugmatrix/

Up-regulated or higher (319):
Aif1, Mrpl17, Arap1, Usp18, Oas1k, C17h6orf62-ps1, Laptm5, Ezr, Zfp638, Os9, Cd63, Calm2, Akr1a1, Copa, Rasa3, Acp5, Lsp1, RGD1561181, Tagln, Snrpel1, Pyroxd2, Rbm3, Plcg1, Rhog, LOC641523,
Tollip, Snx5, Dus1l, Tpcn1, Smpd1, Zfp469, Ptp4a3, Snw1, Rab24, Trim28, Rps15, Tpm4, Hmox1, Septin9, Srsf11, Rpl35a, Fcmr, Msl2, Mycbp2, Sh2b2, Cdv3l1, Cic, Zcchc7, Mrfap1, Nop53,
Zup1, Kmt5c, Irf7, Eef1b2, Gpnmb, Pik3cd, Sh3bgrl3, Med15, Cox5a, Gng2, Ptpn6, Txnip, Irf1, Rpl10a, Rps20, Mgp, Ltbp4, Notch2, Sub1, Cxcl10, Gmfg, C1qa, Gpsm3, Dnase1l3, Acyp1,
Ackr3, Strn4, Glul, Skap2, Prr13, Clic5, Ap2m1, Rps17, Irf2bpl, Cyb561a3, Crtc2, Ddx21, Hck, Arhgap27, Rps5, Eef2, Serpinb9, Psmb10, Id2, Rpl29, Hnrnpk, Ctss, Zmynd8, Plec, Nherf1,
Cd40, Cd53, LOC100910973, Smg1, Phf2, Cnpy3, Map2k1, Ctsh, Lamp1, Ccn2, Uhrf2, Med24, Stap1, Il16, Chd3, Jak3, Tcf4, Cxxc5, Selenow, Abcc1, Plaat3, Rps7-ps20, Tmed9, Vim, Pnp,
Fbh1, Slc40a1, Trex1, C1qc, Fam120a, Nkg7, Pgam1, Limd2, Rere, Ppp1r18, Git2, Jtb, Abcf2, Fth1, Rnps1, Eif3g, Rexo4, Hspa8, Pan3, Cnp, Arhgdib, Rpl10, Adgre5, Sh2d3c, Hnrnpm,
Fermt3, Arhgef18, Ewsr1, Ccnt2, Anxa1, Ptpn18, Cib1, Slc25a3, C1qb, Pts, LOC120101643, Mfge8, Zfp36l1, Cdc42, Acta2, Ptprc, Capg, Ptcd3, Dock8, Tgoln2, Stk38, Rps11, Son, S100a9, Flna,
Atp5pb, Cxcl11, Cxcl12, Ptpn11, Myh9, Pnrc1, Cdh1, Rps10, Psme2, Shisa5, Myo9b, Clta, Rab4b, Psmd2, RT1-DMb, Ncln, Dennd4b, Psme1, Snrpb, Helz2, Atp13a1, Ifngr1, Arpc1b, Srsf5, Fmnl3,
Atp5mc2, Pias1, Cert1, Prex1, Ece1, Ttyh3, Rpsa, Nisch, LOC366772, Mau2, Dusp7, Npm1, Psmb9, Vegfa, Hif1a, Dyrk2, Cblb, Sec31a, Pfdn5, Npc2, Clic2, Bcap31, Rfc1, Trrap, Cxcl9,
Lyz2, Adsl, Ldha, Trim5, LOC498277, Prpf38b, Pold4, Samd9, Ccl5, Arhgap45, Rps8, Map4k2, Rpl21, Oasl, Zfp36l2, Srgn, Snn, Sp140, Rassf5, Ly86, Etnk1, RT1-Da, C1qbp, Mast3, Pgk1,
Unc93b1, Ppp1ca, Smap2, Morc3, Uqcrh, Thada, Macroh2a1, Sypl1, Zfp36, Pkn1, Lrp1, Rpl39, Tyrobp, Eef1g, Cmtr1, Secisbp2l, Bst1, Fmnl1, RGD1565157, Septin1, Spcs3, Hdac7, Cotl1, Nek9, Rpl32,
Ets1, Sp110, Syvn1, RT1-DMa, Tmem50a, Tcf7, Btg2, Mxd4, Cd37, Slpi, Ifit3, Use1, Cfl1, Jchain, Vcam1, LOC685548, Il2rg, Stat2, Snx2, Ubr4, Ndufs7, Stk10, Gstp1, Smim14, Rack1,
Pon2, Lcp1, Pitpnm1, Plac8, Serping1, Ywhah, Nme2, Fnbp4, Irf9, Rps3a, Tpt1, Myo1g, Ythdf3, Clec4a3, Ip6k1, Psmd11, Wipf1, Tln1, Arf4

Down-regulated or lower (281):
Abcb10, Abhd8, Abtb1, Abtb2, Acaa2, Actl6a, Adora1, Adora3, Adra1b, Akap4, Alad, Alas2, Alox15, Alpk3, Anapc2, Angel2, Ankrd13c, Anp32e, Apoe, Arf5, Arhgap11a, Asic3, Asns, Asxl1, Atad2,
Atosb, Atp1a3, Atp5mc3, B3gnt7, Baat, Banf1, Bcas2, Bin1, Bpgm, C9h2orf69, Ca2, Capn15, Capn9, Carhsp1, Ccna2, Ccng1, Cd36, Cd74, Cdc45, Cdc50a, Cdca8, Cdk1, Cdkn2c, Cdr2, Cenpt,
Chst10, Churc1, Cks2, Cndp1, Copb2, Cops4, Cox7b, Cpeb4, Creg1, Csrp1, Cstb, Ctla2a, Cyb5a, Cyp1a1, Dapk1, Ddx24, Ddx6, Dhrs1, Dhrs11, Dnajc9, Dohh, Dpf1, Dusp2, Dut, Eef1e1,
Eif4e2, Eif5, Emb, Emc6, Etf1, Exoc3l4, Faap24, Fam174a, Fbxo7, Fcna, Fech, Fen1, Fn3k, Foxa3, Foxn3, Gadd45a, Gata1, Gatad2b, Gclm, Gda, Ghdc, Gldc, Glod5, Gorasp1, Gpha2,
Gss, Gsta2, Guk1, Gypc, H1f0, Haus4, Hemgn, Hfe, Hipk1, Hk1, Hmbs, Hmga2, Hmgb2, Hmgn1, Hrg, Hrk, Hspe1, Ibsp, Ifrd2, Incenp, Inhbe, Isca1, Itgb2, Jun, Junb,
Katnbl1, Kcna2, Kel, Khk, Kifc1, Klhl22, Kti12, Lage3, Leng9, Lig1, LOC120102456, Lrba, Lyl1, Mat2b, Mbd3, Med1, Med17, Med30, Memo1, Mgat3, Minpp1, Mki67, Mkrn1, Mmp14, Mmp2,
Mob2, Mpp1, Mpst, Mrpl28, Mrps5, Mtus1, Muc17, Mybl2, Myo9a, Ncapd2, Ncoa3, Ndufb11, Ndufb8, Nfe2, Nlgn2, Nptxr, Nxt1, Orm1, P2rx2, Pabir1, Papss1, Pck2, Pcmtd2, Pcna, Pgap6,
Phb2, Pilrb2l2, Pip5k1c, Pkd2, Pklr, Pld2, Pola2, Polr2i, Popdc2, Ppa1, Ppie, Ppm1f, Ppp1cb, Ppp1r9b, Ppp4r3a, Prc1, Prdx2, Prdx4, Prf1, Prg2, Prph, Prps1, Prpsap2, Psma4, Psmb7,
Psmc2, Ptpa, Ptpn7, Racgap1, Rai14, Raly, Ran, Rec114, RGD1563521, RGD1564906, Rgr, Rhoc, Rmnd5a, Rnf10, Rpl12, Rpl23, Rpl6, Rps19, Rrm1, Rrp7a, Rsad2, S100b, Sars1, Scn4a, Sdhb,
Selenof, Septin5, Serpini2, Sert1, Setd1a, Sh2b1, Shmt2, Slc16a1, Slc4a1, Slc6a18, Slc7a12, Slc7a7, Slk, Smad5, Smco4, Smox, Snx3, Sparc, Spon2, Srrm2, Sstr2, Stmn1, Stmp1, Stradb, Stx1b,
Swi5, Tacr1, Tagln2, Tcp11l2, Tes, Tfrc, Timm8a1, Tln2, Tmcc2, Tmed7, Tmem14c, Tmem256, Tnf, Top1, Trak2, Trappc1, Trnt1, Tubb4b, Txn1, Ubl4a, Ucp2, Urod, Usp1, Usp2, Vipr1,
Vps51, Xpo7, Ybx3, Ypel4, Zfx, Zranb3
